Organism: Rattus norvegicus
Source: Enrichr library TG GATES 2020
Set type: genes differentially expressed in rat or human cells and tissues after a compound
Resource: https://toxico.nibiohn.go.jp/english/

Genes (88):
- Ncapd2 (non-SMC condensin I complex, subunit D2)
- Ift27 (intraflagellar transport 27)
- Hmgn3 (high mobility group nucleosomal binding domain 3)
- Orc6 (origin recognition complex, subunit 6)
- LOC102554026 (uncharacterized LOC102554026)
- Gins1 (GINS complex subunit 1)
- Cdca7 (cell division cycle associated 7)
- TCPM1
- Flna (filamin A)
- Hspb1 (heat shock protein family B (small) member 1)
- Anxa2 (annexin A2)
- Cenpq (centromere protein Q)
- Spc24 (SPC24 component of NDC80 kinetochore complex)
- Adh7 (alcohol dehydrogenase 7 (class IV), mu or sigma polypeptide)
- Extl1 (exostosin-like glycosyltransferase 1)
- Dusp6 (dual specificity phosphatase 6)
- Chaf1a (chromatin assembly factor 1 subunit A)
- Nherf1 (NHERF family PDZ scaffold protein 1)
- Ro60 (Ro60, Y RNA binding protein)
- Krt18 (keratin 18)
- E2f2 (E2F transcription factor 2)
- Meox2 (mesenchyme homeobox 2)
- Eppk1 (epiplakin 1)
- Kifc1 (kinesin family member C1)
- Ttk (Ttk protein kinase)
- Amacr (alpha-methylacyl-CoA racemase)
- Rad54l (RAD54 like)
- G0s2 (G0/G1switch 2)
- Spink1 (serine peptidase inhibitor, Kazal type 1)
- Tubb4b (tubulin, beta 4B class IVb)
- Mms22l (MMS22-like, DNA repair protein)
- Chtf18 (chromosome transmission fidelity factor 18)
- Faap20 (FA core complex associated protein 20)
- Cdca2 (cell division cycle associated 2)
- Magee1 (MAGE family member E1)
- Tusc3 (tumor suppressor candidate 3)
- R3hdm2 (R3H domain containing 2)
- Pprc1 (PPARG related coactivator 1)
- Atxn7l1 (ataxin 7-like 1)
- Lepr (leptin receptor)
- Mki67 (marker of proliferation Ki-67)
- Klf6 (KLF transcription factor 6)
- Pmp22 (peripheral myelin protein 22)
- Wee1 (WEE1 G2 checkpoint kinase)
- Fam72a (family with sequence similarity 72, member A)
- Lcn2 (lipocalin 2)
- Ca5a (carbonic anhydrase 5A)
- Tacc3 (transforming, acidic coiled-coil containing protein 3)
- Plek2 (pleckstrin 2)
- Top2a (DNA topoisomerase II alpha)
- Pm20d2 (peptidase M20 domain containing 2)
- Krt87 (keratin 87)
- Mcm6 (minichromosome maintenance complex component 6)
- Atad2 (ATPase family, AAA domain containing 2)
- C2h4orf46 (similar to human chromosome 4 open reading frame 46)
- Tceal9 (transcription elongation factor A like 9)
- Mad2l1 (mitotic arrest deficient 2 like 1)
- Tubb5 (tubulin, beta 5 class I)
- Lbp (lipopolysaccharide binding protein)
- Fabp12 (fatty acid binding protein 12)
- Shcbp1 (SHC binding and spindle associated 1)
- Timp1 (TIMP metallopeptidase inhibitor 1)
- Grem2 (gremlin 2, DAN family BMP antagonist)
- Kdm7a (lysine demethylase 7A)
- Suv39h2 (SUV39H2 histone lysine methyltransferase)
- Atp11c (ATPase phospholipid transporting 11C)
- Cd276 (Cd276 molecule)
- Smc4 (structural maintenance of chromosomes 4)
- H2bc21 (H2B clustered histone 21)
- Nusap1 (nucleolar and spindle associated protein 1)
- Anxa7 (annexin A7)
- Fntb (farnesyltransferase, CAAX box, subunit beta)
- Hmmr (hyaluronan-mediated motility receptor)
- Nasp (nuclear autoantigenic sperm protein)
- LOC102546572 (zinc finger protein 709-like)
- H2az1 (H2A.Z variant histone 1)
- Adgrv1 (adhesion G protein-coupled receptor V1)
- Pold2 (DNA polymerase delta 2, accessory subunit)
- Kif20b (kinesin family member 20B)
- Naa40 (N(alpha)-acetyltransferase 40, NatD catalytic subunit)
- Ercc6l (ERCC excision repair 6 like, spindle assembly checkpoint helicase)
- Tef (TEF transcription factor, PAR bZIP family member)
- LOC100912602
- Pla1a (phospholipase A1 member A)
- Blm (BLM RecQ like helicase)
- Ccng1 (cyclin G1)
- Coq10a (coenzyme Q10A)
- Sri (sorcin)

Gene list: 24hr phalloidin
